Organism: Homo sapiens
Source: Enrichr library LINCS L1000 Chem Pert Consensus Sigs
Set type: genes differentially expressed after treatment with a drug or compound
Resource: https://maayanlab.cloud/sigcom-lincs/#/Download

Up-regulated or higher (245):
RBM47, PLEKHA5, PROM1, PBXIP1, AKR1C1, HEXB, CCDC28A, CTSB, SPON2, CST1, ADCY9, FBLN1, HMG20B, FAM117A, SATB2, TMT1A, PCSK5, LXN, SPON1, SGK1, SESN1, IFI44L, SLC26A2, LRP10, MVP,
PLEKHB1, PCCA, LPIN1, GAS1, GSDMB, LAMA4, ZSWIM8, SLC6A8, SOD2, KCNN4, TIAM1, PRUNE2, ZCCHC24, EPHX1, HSPA1A, RAB5B, HOMER1, ZNF217, MYO1D, BLVRA, STON1, CDC25B, CEBPA, SCPEP1, SFRP1,
WDR45, MTMR11, RSRP1, SCNN1A, PRKAR1A, ATP1A1, WWOX, FOXO4, PLAT, CMTM6, DNAJC12, VGLL4, DPYSL2, TMEM135, LGALS3BP, CTSA, CHI3L1, CSTB, MAOA, KIF13B, AKR1C3, ERBB3, CYFIP2, ABAT, SLC16A6,
CPT1A, HBP1, MAN2A1, CEBPB, RHOBTB3, TPP1, CPD, QPCT, CCNG1, ACVR1B, CALCOCO1, MUC5B, MPPED2, IGF2R, VPS13C, DUSP4, CLCN3, TSC22D1, RNF128, AHR, CPM, COLEC12, IRS2, CREG1, COL15A1,
SIDT2, TMX4, IFI27, GLRX, TCN1, TRIB2, RNF130, MLEC, SQSTM1, TXNIP, TBC1D4, HECA, IDH1, JUP, AKR1C2, PRKCA, USP9X, SECISBP2L, NPIPA1, MINPP1, NPAS2, FOXO3, FCGBP, NEU1, SEMA4D,
GPR137B, WDR19, ITM2C, IFITM1, ARID4B, GNAS, GRAMD1C, PTCH1, FN1, SDCBP, ESYT1, FABP4, GM2A, HSD17B11, RAB29, CTSL, ZBTB16, MTUS1, PTGER4, GOLGA8H, ANKRD10, PLA2G15, FAM8A1, EML3, SLC46A3,
GCNT3, UNC93B1, PLXND1, NET1, CFB, MAF, WNK1, GDF15, KLHL24, MX2, IFI16, SMARCC2, PLA2G2A, A2M, RUNX3, WDTC1, MACF1, PDGFRA, PARP4, PDGFRL, GRN, MXI1, FOXO1, CEP68, TNFSF10,
NCOA3, HTATIP2, IFI6, IL17RB, GOLM1, BCR, LEF1, PCMTD2, SLC67A1, SVIL, GULP1, B4GALT5, MICAL1, CD55, WDR26, ARHGEF3, VAT1, CDK19, TGFBR3, ARL6IP5, EPCAM, PRKAR2B, HS2ST1, BAG3, MYO6,
STC1, SLC24A3, ACADVL, SPRY1, ETV5, FZD6, SERINC5, GPD1L, GOLGB1, SOBP, AMDHD2, ADGRG6, WLS, TLE1, PLIN2, PLXNA1, STK39, CLDN10, MMP11, CSGALNACT1, C2CD5, CDIPT, S100P, SAT1, DENND1B,
PFKM, APOD, ADD3, CHST11, SELENOP, DUSP6, MAN1C1, TFPI, FAXDC2, TMC5, GOLGA8A, ATP9A, SLC38A6, SRPX, AFF1, CTSK, INSR, CALHM2, CCNG2, FGFR1

Down-regulated or lower (246):
UBE2C, CD48, EIF5, CTPS1, MCM5, EXOSC8, UBA6, SNRPG, QDPR, TPM4, CRYAB, RBM3, NLE1, CDC6, CLDN1, GLIPR1, RAB23, PDAP1, CAVIN1, AXL, THBS1, CLU, THUMPD2, DLC1, F3,
GINS4, EIF2S3, SNAP25, POLA2, RSL24D1, GATM, PSG5, SERPINE1, CHAC1, EIF4EBP1, MAB21L1, TAGLN2, CEBPG, GBP1, THY1, ARMCX2, PNO1, FABP7, CDCA4, GSTO1, BANF1, TNC, DACT1, SNRPB, GINS2,
SUMO3, MRTO4, SDC2, PTRH2, ACTB, SRSF3, CYREN, CNPY3, PTS, MRPL39, BYSL, RAD23B, BLNK, RANBP1, PLOD2, BEX1, HUS1, MRPS7, TSR1, NPR3, EIF1AY, PDGFA, FCN3, SERPINB2, TGFB2,
PPID, DKK1, CLIC3, MRPL58, FAM216A, PRMT1, STC2, RPA3, ODC1, SLC7A11, GOLT1B, CDC25A, CDC20, LMO4, SEC61G, HDAC9, PRPS1, OIP5, STMN2, LOX, CKS2, PSMC3, SLC7A1, WDR43, USP1,
RPF1, EREG, ATF3, KRCC1, IGFBP3, SSR3, HERPUD1, U2AF1, GABPB1, NUDT15, YRDC, LMNB1, YME1L1, CCDC59, CCND1, ADM, CXCL12, PSAT1, FEN1, TNNC1, NXT1, TRIP13, LTF, ARPP19, GINS1,
LSM1, UBE2V2, CDKN3, RAD51, ACOT9, EIF5A, CDH2, DDAH1, HILPDA, PPIF, CTNNAL1, AK4, XBP1, G0S2, RGS4, TNFRSF12A, ANAPC15, TMEM47, POLE3, POLR2I, SSR1, RARRES2, RGCC, PPP1R3C, SUV39H1,
DDX39A, AUTS2, CSRP2, TCL1A, BIRC5, VSNL1, BCAT1, BCAS2, TIMM8B, TK1, RAB32, ACTC1, PKIA, TMPO, ASNS, TIPIN, TXNDC9, PRC1, PCLAF, COPZ2, MAD2L1, ENC1, TRIM16, TIMM10, KRT19,
ANXA3, ITGAE, KRT5, KRT10, ADAM19, PLK1, CENPX, PPIH, RFC3, CAV1, FST, CCN1, CNN3, MRPL48, KRT13, CCK, LSM4, DTYMK, GGH, NDUFB2, PEA15, PAK1IP1, COMMD8, LSM6, RFC2,
FHL2, POLE2, UPP1, PRKAG2, POP7, SIVA1, CKS1B, CDCA8, P3H2, JPT2, GTPBP8, RRS1, CASP2, CSTA, TPRKB, TBC1D9, DNASE1L3, TFR2, IL1B, MYL9, RRM1, HPRT1, CXCL8, SV2B, BHMT,
TCEAL9, PYCR1, GFAP, NME1, TAGLN, RCHY1, GPRC5A, PPP1R14B, AMOTL2, AP1S1, DNAJC9, EMC9, CCNA2, S100A2, CENPU, SRM, BID, NREP, LY86, FOSL1, AIMP1

Set: Latrunculin-B
